CPC006 SKMEL28 6H-ag14361-25.0
Homo sapiens, Enrichr library LINCS L1000 Chem Pert

Set type: genes differentially expressed after treatment with a drug or compound
Resource: https://clue.io/

Up-regulated or higher (76):
- ADD3 (adducin 3)
- ALMS1 (ALMS1 centrosome and basal body associated protein)
- AMDHD2 (amidohydrolase domain containing 2)
- ANK2 (ankyrin 2)
- ARHGAP19 (Rho GTPase activating protein 19)
- ARHGAP22 (Rho GTPase activating protein 22)
- ASPH (aspartate beta-hydroxylase)
- ATP2B1 (ATPase plasma membrane Ca2+ transporting 1)
- ATP5F1D (ATP synthase F1 subunit delta)
- ATRX (ATRX chromatin remodeler)
- ATXN10 (ataxin 10)
- AVEN (apoptosis and caspase activation inhibitor)
- BAHCC1 (BAH domain and coiled-coil containing 1)
- BCKDK (branched chain keto acid dehydrogenase kinase)
- BCL10 (BCL10 immune signaling adaptor)
- BRD3OS (BRD3 opposite strand)
- CCND1 (cyclin D1)
- CEND1 (cell cycle exit and neuronal differentiation 1)
- CLIP1 (CAP-Gly domain containing linker protein 1)
- CNMD (chondromodulin)
- CNOT6 (CCR4-NOT transcription complex subunit 6)
- COX7C (cytochrome c oxidase subunit 7C)
- CPA2 (carboxypeptidase A2)
- CTRB2 (chymotrypsinogen B2)
- DDX31 (DEAD-box helicase 31)
- DERA (deoxyribose-phosphate aldolase)
- DNAH3 (dynein axonemal heavy chain 3)
- DNTTIP2 (deoxynucleotidyltransferase terminal interacting protein 2)
- DPT (dermatopontin)
- DRD1 (dopamine receptor D1)
- DTX2 (deltex E3 ubiquitin ligase 2)
- EPS15 (epidermal growth factor receptor pathway substrate 15)
- ERBIN (erbb2 interacting protein)
- FHL2 (four and a half LIM domains 2)
- GFAP (glial fibrillary acidic protein)
- HUNK (hormonally up-regulated Neu-associated kinase)
- HUS1 (HUS1 checkpoint clamp component)
- ID4 (inhibitor of DNA binding 4)
- IDS (iduronate 2-sulfatase)
- IFNW1 (interferon omega 1)
- IGF2R (insulin like growth factor 2 receptor)
- IGFALS (insulin like growth factor binding protein acid labile subunit)
- IL22RA1 (interleukin 22 receptor subunit alpha 1)
- IMPDH1 (inosine monophosphate dehydrogenase 1)
- ITGA8 (integrin subunit alpha 8)
- ITGBL1 (integrin subunit beta like 1)
- KCND3 (potassium voltage-gated channel subfamily D member 3)
- KCNJ3 (potassium inwardly rectifying channel subfamily J member 3)
- KDM4C (lysine demethylase 4C)
- KNL1 (kinetochore scaffold 1)
- LAMB4 (laminin subunit beta 4)
- NPAS1 (neuronal PAS domain protein 1)
- NPAS2 (neuronal PAS domain protein 2)
- NRG1 (neuregulin 1)
- NRXN2 (neurexin 2)
- NTRK2 (neurotrophic receptor tyrosine kinase 2)
- NUDT21 (nudix hydrolase 21)
- NUFIP1 (nuclear FMR1 interacting protein 1)
- PDE4DIP (phosphodiesterase 4D interacting protein)
- PPFIBP2 (PPFIB scaffold protein 2)
- PPIA (peptidylprolyl isomerase A)
- PROM1 (prominin 1)
- PTPN6 (protein tyrosine phosphatase non-receptor type 6)
- PTPRB (protein tyrosine phosphatase receptor type B)
- PTPRC (protein tyrosine phosphatase receptor type C)
- RENBP (renin binding protein)
- RFNG (RFNG O-fucosylpeptide 3-beta-N-acetylglucosaminyltransferase)
- SMC3 (structural maintenance of chromosomes 3)
- STX1A (syntaxin 1A)
- SUV39H1 (SUV39H1 histone lysine methyltransferase)
- TAF6 (TATA-box binding protein associated factor 6)
- TBC1D1 (TBC1 domain family member 1)
- TRIO (trio Rho guanine nucleotide exchange factor)
- UBR7 (ubiquitin protein ligase E3 component n-recognin 7)
- WASHC3 (WASH complex subunit 3)
- XPO7 (exportin 7)

Down-regulated or lower (63):
STAT3, FAM184A, ATG12, DNMT1, TBC1D31, ELAVL1, PSMB10, STEAP1B, BCR, TWF2, BABAM2, CD3G, ALDH9A1, ATP2C1, TCF20, CRYGC, GHRHR, DMPK, SCP2, ATXN1, CD4, SMC1A, FTSJ1, CMPK1, DCBLD2,
ADH5, GAB2, DUSP3, ARID4B, CCNC, BBS4, COPS8, CHM, KCNH6, CA14, ACHE, ALDH18A1, MSX1, GAL, APLP2, GNPDA1, GPX3, DNAAF2, ARF4, ERG28, GPX1, COPS7B, PTK2B, AICDA, OPLAH,
ACAT2, LYRM1, HESX1, ADGRB3, HFE, GATA4, DDX54, BECN1, AGPAT4, SQSTM1, SKIC2, ABI2, CNDP2
